Set: F12
Species: Homo sapiens
Database: Harmonizome dataset CM4AI KOLF21J CRISPRi Gene Perturbation Atlas
Description: coagulation factor XII (Hageman factor). This gene encodes coagulation factor XII which circulates in blood as a zymogen. This single chain zymogen is converted to a two-chain serine protease with an heavy chain (alpha-factor XIIa) and a light chain. The heavy chain contains two fibronectin-type domains, two epidermal growth factor (EGF)-like domains, a kringle domain and a proline-rich domain, whereas the light chain contains only a catalytic domain. On activation, further cleavages takes place in the heavy chain, resulting in the production of beta-factor XIIa light chain and the alpha-factor XIIa light chain becomes beta-factor XIIa heavy chain. Prekallikrein is cleaved by factor XII to form kallikrein, which then cleaves factor XII first to alpha-factor XIIa and then to beta-factor XIIa. The active factor XIIa participates in the initiation of blood coagulation, fibrinolysis, and the generation of bradykinin and angiotensin. It activates coagulation factors VII and XI. Defects in this gene do not cause any clinical symptoms and the sole effect is that whole-blood clotting time is prolonged. [provided by RefSeq, Jul 2008] (NCBI Entrez Gene Database, 2161)
Set type: gene perturbation
Association: gene-gene perturbation associations by differential expression of gene A following perturbation of gene B
Measurement: gene expression by RNA-seq

Increased expression (251):
IFIT2, NOS1AP, GPD1, ANGPTL7, RHCE, PCDHGB7, PLCZ1, TBC1D3L, BDKRB2, TTR, MYL10, ADORA2B, TXLNB, GJA4, CREG2, GP2, NLRP1, DRC1, VPREB3, ADCY4, VXN, ARRDC2, GABRB2, CORO6, MTNR1B,
HLX, EGFLAM, IL2RG, CEP126, CRYGB, NR1H4, PLVAP, HNF4A, NRN1, OR5H2, COX7A1, CHTF18, SLC35D3, OR2A5, BPIFA2, FRMD7, PCDHA7, PRDM12, HBD, UCP1, LYVE1, LRRC10B, RSPO1, ZNF556, TRPV6,
GUCY2D, PTGER4, C16orf86, APLN, RASSF10, CHRND, RXFP1, CD1D, TTLL2, CYP2E1, BTK, OR6A2, GLRA3, NOD2, SLC4A9, CIROZ, RTL9, ANKRD40CL, PLAAT4, TMEM271, SMIM38, SMIM41, GGTA1, NECTIN4, ERVW-1,
ALDOB, DDC, CCDC163, RTL5, DNAAF19, PNMA6F, SMIM32, CIMAP1B, SMIM45, H4C12, H4C14, KLF18, PJVK, DUSP29, SPATA31G1, ZNF521, AANAT, PPM1B, GJD2, KCNT1, GLP2R, MYH15, MYH13, MSX1, ULBP1,
SP140, FCGR2A, AKR1D1, C7, MPPED1, LOC124906892, DNAAF1, STMN4, SPRR2D, SLC2A7, ADRB3, BDKRB1, LY6K, CLEC6A, PILRA, ABCB11, AMBP, MYO1G, A3GALT2, EMP1, C2CD4B, LMOD3, P2RY13, MUC13, CCL15,
MAPK8, CHI3L2, MLIP, SAMD8, MSR1, GABRR2, PLET1, NOG, CT55, EDN1, LRTM2, ZNF541, EFCAB3, RSPH10B2, THTPA, CXCR2, ANKRD61, PTGIR, PTPN22, LY96, ITGB7, ALDH3A1, CITED1, SERPINB7, SERPINB4,
PCDHAC2, CNR2, ZNF835, ZNF831, STRC, GJC2, CFB, LOXHD1, LRRC25, TG, ANKRD53, TPPP3, SIGLEC15, CDH17, TMEM31, FANCL, SOS2, PLCD4, CD28, CDK2AP1, ART1, SLFN12L, MAFA, CD38, POPDC2,
CHRDL2, TNMD, GPRC5D, RNF223, CYP2C19, TCN1, ANGPTL3, RERGL, ANGPTL6, NATD1, CIB4, GREM1, GABRG1, C4BPB, PMCH, NPAS4, HLA-DPA1, ASGR2, OR4D9, C2orf78, HCK, TNFSF4, ITIH2, PRSS54, SLC22A9,
ACAN, MT1A, SLC7A4, STAP1, EPO, SUN3, KIAA1755, TRIM29, TAF1C, XRCC6, EFNA5, ERC2, SLC6A11, TAGLN2, PSME4, CCDC28B, KLK8, SLC5A2, ASPG, RBPMS, RND3, TBC1D7-LOC100130357, PPP1R11, DEGS2, RASSF8,
BNIP2, AHRR, FNIP1, PAN3, TTC14, ZNF143, RIN3, ZRANB3, PPAN, BLOC1S6, PTER, LMNB2, CDC37L1, TMEM74B, MAFG, UBAP2, LRRC42, DLL3, DDX19A, DARS1, FRMD4A, FRA10AC1, CAPN5, CHD9, ACSS2,
SCGB3A2

Decreased expression (122):
- DUSP28 (dual specificity phosphatase 28)
- COL6A3 (collagen type VI alpha 3 chain)
- CRK (CRK proto-oncogene, adaptor protein)
- COL8A1 (collagen type VIII alpha 1 chain)
- SHISA4 (shisa family member 4)
- AURKC (aurora kinase C)
- ELFN1 (extracellular leucine rich repeat and fibronectin type III domain containing 1)
- CA9 (carbonic anhydrase 9)
- TRPC5OS (TRPC5 opposite strand)
- CSTL1 (cystatin like 1)
- SULT6B1 (sulfotransferase family 6B member 1)
- VCX (variable charge X-linked)
- TMC3 (transmembrane channel like 3)
- ZNF804B (zinc finger protein 804B)
- NPB (neuropeptide B)
- ANXA6 (annexin A6)
- TGM7 (transglutaminase 7)
- LIX1L (limb and CNS expressed 1 like)
- MORC3 (MORC family CW-type zinc finger 3)
- LMO1 (LIM domain only 1)
- PI15 (peptidase inhibitor 15)
- CHRNE (cholinergic receptor nicotinic epsilon subunit)
- TASOR2 (transcription activation suppressor family member 2)
- TMEM126B (transmembrane protein 126B)
- KLB (klotho beta)
- TMPRSS9 (transmembrane serine protease 9)
- ZSCAN31 (zinc finger and SCAN domain containing 31)
- DDTL (D-dopachrome tautomerase like)
- PP2D1 (protein phosphatase 2C like domain containing 1)
- PGLYRP1 (peptidoglycan recognition protein 1)
- CNTFR (ciliary neurotrophic factor receptor)
- POLR2E (RNA polymerase II, I and III subunit E)
- ZBTB16 (zinc finger and BTB domain containing 16)
- POMC (proopiomelanocortin)
- MOSPD3 (motile sperm domain containing 3)
- SIX1 (SIX homeobox 1)
- PTMA (prothymosin alpha)
- LURAP1L (leucine rich adaptor protein 1 like)
- SPMIP8 (sperm microtubule inner protein 8)
- SPTBN4 (spectrin beta, non-erythrocytic 4)
- PLAC8L1 (PLAC8 like 1)
- TNNI3K (TNNI3 interacting kinase)
- PCYOX1L (prenylcysteine oxidase 1 like)
- ARHGAP40 (Rho GTPase activating protein 40)
- PPP1R27 (protein phosphatase 1 regulatory subunit 27)
- ERVV-2 (endogenous retrovirus group V member 2, envelope)
- RFX3 (regulatory factor X3)
- ZNF75D (zinc finger protein 75D)
- RBPJL (recombination signal binding protein for immunoglobulin kappa J region like)
- MESP2 (mesoderm posterior bHLH transcription factor 2)
- FNDC8 (fibronectin type III domain containing 8)
- HHAT (hedgehog acyltransferase)
- CHMP6 (charged multivesicular body protein 6)
- KCTD19 (potassium channel tetramerization domain containing 19)
- LINC02560 (long independently transcribed non-coding RNA 2560)
- C19orf18 (chromosome 19 open reading frame 18)
- TTC29 (tetratricopeptide repeat domain 29)
- LCN2 (lipocalin 2)
- MRPL15 (mitochondrial ribosomal protein L15)
- CEMIP (cell migration inducing hyaluronidase 1)
- BMPR2 (bone morphogenetic protein receptor type 2)
- SFSWAP (splicing factor SWAP)
- DCAF15 (DDB1 and CUL4 associated factor 15)
- NAF1 (nuclear assembly factor 1 ribonucleoprotein)
- NDUFA7 (NADH:ubiquinone oxidoreductase subunit A7)
- ERO1B (endoplasmic reticulum oxidoreductase 1 beta)
- HCN4 (hyperpolarization activated cyclic nucleotide gated potassium channel 4)
- POU3F4 (POU class 3 homeobox 4)
- DLST (dihydrolipoamide S-succinyltransferase)
- PSMC6 (proteasome 26S subunit, ATPase 6)
- BUD31 (BUD31 spliceosome associated protein)
- BCL11A (BCL11 transcription factor A)
- PBDC1 (polysaccharide biosynthesis domain containing 1)
- TGFB3 (transforming growth factor beta 3)
- MEGF10-DT (MEGF10 divergent transcript)
- C6orf163 (chromosome 6 open reading frame 163)
- RNASE4 (ribonuclease A family member 4)
- RIF1 (replication timing regulatory factor 1)
- ENPP4 (ectonucleotide pyrophosphatase/phosphodiesterase 4)
- SMTNL2 (smoothelin like 2)
- MAP3K12 (mitogen-activated protein kinase kinase kinase 12)
- TNPO2 (transportin 2)
- ZNF343 (zinc finger protein 343)
- CLDN1 (claudin 1)
- WDR72 (WD repeat domain 72)
- CAPN6 (calpain 6)
- TRIM21 (tripartite motif containing 21)
- ARHGEF9 (Cdc42 guanine nucleotide exchange factor 9)
- NIT1 (nitrilase 1)
- ZNF572 (zinc finger protein 572)
- OMA1 (OMA1 zinc metallopeptidase)
- AFF2 (ALF transcription elongation factor 2)
- SVBP (small vasohibin binding protein)
- DOK4 (docking protein 4)
- SPA17 (sperm autoantigenic protein 17)
- PTGES3 (prostaglandin E synthase 3)
- ZNF81 (zinc finger protein 81)
- PLEKHO1 (pleckstrin homology domain containing O1)
- TMTC1 (transmembrane O-mannosyltransferase targeting cadherins 1)
- POLG (DNA polymerase gamma, catalytic subunit)
- DHX34 (DExH-box helicase 34)
- ZFP91 (ZFP91 zinc finger protein, atypical E3 ubiquitin ligase)
- LUZP1 (leucine zipper protein 1)
- CADPS2 (calcium dependent secretion activator 2)
- GGT1 (gamma-glutamyltransferase 1)
- AGFG1 (ArfGAP with FG repeats 1)
- TSR1 (TSR1 ribosome maturation factor)
- MED8 (mediator complex subunit 8)
- DMXL1 (Dmx like 1)
- LY6E (lymphocyte antigen 6 family member E)
- RABGEF1 (RAB guanine nucleotide exchange factor 1)
- GADD45G (growth arrest and DNA damage inducible gamma)
- OTOG (otogelin)
- ELK4 (ETS transcription factor ELK4)
- LYSMD4 (LysM domain containing 4)
- CCDC141 (coiled-coil domain containing 141)
- MPHOSPH10 (M-phase phosphoprotein 10)
- KDM4D (lysine demethylase 4D)
- MYL12A (myosin light chain 12A)
- C20orf203 (chromosome 20 open reading frame 203)
- EXOSC2 (exosome component 2)
- ANKLE2 (ankyrin repeat and LEM domain containing 2)
